CPC008 A375 6H-kuc103670 kuc103670n-10.0
Homo sapiens, Enrichr library LINCS L1000 Chem Pert

Set type: genes differentially expressed after treatment with a drug or compound
Resource: https://clue.io/

Up-regulated or higher (10):
- ANKRA2 (ankyrin repeat family A member 2)
- BLOC1S1 (biogenesis of lysosomal organelles complex 1 subunit 1)
- C6orf62 (chromosome 6 open reading frame 62)
- CDHR1 (cadherin related family member 1)
- CRB1 (crumbs cell polarity complex component 1)
- ERLIN1 (ER lipid raft associated 1)
- GCAT (glycine C-acetyltransferase)
- LOC100508797
- NMT1 (N-myristoyltransferase 1)
- PGRMC1 (progesterone receptor membrane component 1)

Down-regulated or lower (57):
- AKAP17A (A-kinase anchoring protein 17A)
- AMDHD2 (amidohydrolase domain containing 2)
- APBA1 (amyloid beta precursor protein binding family A member 1)
- ARHGEF18 (Rho/Rac guanine nucleotide exchange factor 18)
- ATF2 (activating transcription factor 2)
- BCL6 (BCL6 transcription repressor)
- BRD3OS (BRD3 opposite strand)
- C10orf95 (chromosome 10 open reading frame 95)
- CAPRIN1 (cell cycle associated protein 1)
- CLIP1 (CAP-Gly domain containing linker protein 1)
- CYP51A1 (cytochrome P450 family 51 subfamily A member 1)
- DICER1 (dicer 1, ribonuclease III)
- DOCK6 (dedicator of cytokinesis 6)
- DPYD (dihydropyrimidine dehydrogenase)
- DTX2 (deltex E3 ubiquitin ligase 2)
- DYNLT3 (dynein light chain Tctex-type 3)
- EPOR (erythropoietin receptor)
- FER (FER tyrosine kinase)
- GATA3 (GATA binding protein 3)
- GJB3 (gap junction protein beta 3)
- HBB (hemoglobin subunit beta)
- HTR2C (5-hydroxytryptamine receptor 2C)
- HTR3A (5-hydroxytryptamine receptor 3A)
- HUNK (hormonally up-regulated Neu-associated kinase)
- HUS1 (HUS1 checkpoint clamp component)
- IFNW1 (interferon omega 1)
- IL22RA1 (interleukin 22 receptor subunit alpha 1)
- ITGB3 (integrin subunit beta 3)
- KDM4A (lysine demethylase 4A)
- KLHL26 (kelch like family member 26)
- LSM14A (LSM14A mRNA processing body assembly factor)
- MELK (maternal embryonic leucine zipper kinase)
- NALF2 (NALCN channel auxiliary factor 2)
- NR2F6 (nuclear receptor subfamily 2 group F member 6)
- NRG1 (neuregulin 1)
- PMPCA (peptidase, mitochondrial processing subunit alpha)
- PNLIPRP2 (pancreatic lipase related protein 2 (gene/pseudogene))
- POLR1HASP (POLR1H antisense, pseudogene)
- PRB1 (proline rich protein BstNI subfamily 1)
- SEC23A (SEC23 homolog A, COPII component)
- SLC14A2 (solute carrier family 14 member 2)
- ST3GAL6 (ST3 beta-galactoside alpha-2,3-sialyltransferase 6)
- TDRD3 (tudor domain containing 3)
- ZNF10 (zinc finger protein 10)
- ZNF839 (zinc finger protein 839)
- ZNF84 (zinc finger protein 84)
- ZNF93 (zinc finger protein 93)
- ZNHIT1 (zinc finger HIT-type containing 1)
- ZNRF4 (zinc and ring finger 4)
- ZP2 (zona pellucida glycoprotein 2)
- ZPBP (zona pellucida binding protein)
- ZRSR2 (zinc finger CCCH-type, RNA binding motif and serine/arginine rich 2)
- ZSCAN12 (zinc finger and SCAN domain containing 12)
- ZSCAN16 (zinc finger and SCAN domain containing 16)
- ZYX (zyxin)
- ZZEF1 (zinc finger ZZ-type and EF-hand domain containing 1)
- ZZZ3 (zinc finger ZZ-type containing 3)
